Gene set: LJP005 HEPG2 24H-AS-601245-0.12
Species: Homo sapiens
Database: Enrichr library LINCS L1000 Chem Pert
Set type: genes differentially expressed after treatment with a drug or compound
Resource: https://clue.io/

Up-regulated or higher (30):
VAT1 UGDH ADM C7 TUBB6 HBB SDC2 LCK RARRES1 CHN1 GREM1 ALDH3A1 SFTPC H2BC8 NQO1 C5AR1 TXNRD1 MAL CYP1B1 HEG1 FOLR1 CA2 LIMCH1 CCP110 CMAHP
NR3C1 SPP1 ADH1B CCNB2 LYZ

Down-regulated or lower (31):
- ADGRG6 (adhesion G protein-coupled receptor G6)
- AQP3 (aquaporin 3 (Gill blood group))
- ATP6V1G1 (ATPase H+ transporting V1 subunit G1)
- BBLN (bublin coiled coil protein)
- BMP2 (bone morphogenetic protein 2)
- CALML5 (calmodulin like 5)
- CD24 (CD24 molecule)
- CHI3L1 (chitinase 3 like 1)
- CX3CR1 (C-X3-C motif chemokine receptor 1)
- CYTL1 (cytokine like 1)
- DKK1 (dickkopf Wnt signaling pathway inhibitor 1)
- DSG2 (desmoglein 2)
- FBLN1 (fibulin 1)
- HAL (histidine ammonia-lyase)
- KRT14 (keratin 14)
- KRT23 (keratin 23)
- LAPTM4B (lysosomal protein transmembrane 4 beta)
- PELI1 (pellino E3 ubiquitin protein ligase 1)
- PTP4A1 (protein tyrosine phosphatase 4A1)
- PXDN (peroxidasin)
- PYCARD (PYD and CARD domain containing)
- S100A2 (S100 calcium binding protein A2)
- SERINC3 (serine incorporator 3)
- SERPINA1 (serpin family A member 1)
- SFN (stratifin)
- SIK1 (salt inducible kinase 1)
- SNX7 (sorting nexin 7)
- SPINK1 (serine peptidase inhibitor Kazal type 1)
- TRIL (TLR4 interactor with leucine rich repeats)
- TUBA4A (tubulin alpha 4a)
- VAMP8 (vesicle associated membrane protein 8)
